Gene set: BC-54-ON71_0.1uM (part 2 of 2)
Species: Homo sapiens
Database: Harmonizome dataset NIBR DRUG-seq U2OS MoA Box Gene Expression Profiles
Description: Dose=0.1uM, CID 9958520, Reported to be a general HDAC inhibitor targeting HDAC1, HDAC2, HDAC3, HDAC4, HDAC6, HDAC5 (Novartis, 9958520)
Link: https://pubchem.ncbi.nlm.nih.gov/compound/9958520
Set type: drug perturbation
Association: gene-drug perturbation associations by differential expression of gene following drug perturbation
Measurement: gene expression by RNA-seq

Decreased expression, continued:
LAMA5, MTLN, PDIA3, HIRIP3, RBM14-RBM4, EEF1A2, CALM2, ADAM9, CCNA2, NCAPH, MED12, OCIAD2, GPC4, AP2B1, XPO1, PPM1M, GNL3L, PSRC1, PDIA4, UQCC2, SRSF3, UBL4A, UGDH, TPM4, C12orf57,
FKBP4, KCNN4, TOMM22, GID8, FLII, SNX12, STAT6, TRPV4, MRFAP1, HOXB3, TRIM8, ANXA1, BMP1, FLRT2, MN1, TPD52L2, FZD2, CDC123, RPLP0, CMPK1, PTGES2, ZNF219, GSTZ1, GALNT14, KCNJ3,
IRS1, PSPH, ANXA11, RBBP4, HSPA8, PPP1R13L, ANXA2, CDC42, NUAK1, DNAJC11, ZXDB, PTBP1, NTM, TSEN15, SGCE, APOBEC3C, DTD1, DNAJC15, ZFPL1, RBFOX2, FAAP20, SMCO4, CCT3, FIBCD1, MYL6,
NT5C3B, TOMM34, UBAC1, MGRN1, DHRS11, ANAPC7, CSK, NDUFA9, GSTK1, ACTR3, LAPTM4B, RNF115, NCSTN, FXYD6-FXYD2, CIAO2A, NFKB1, PDAP1, RASGRF1, PKIB, KHDRBS1, DEK, UBE2D3, PRRX2, MORF4L1, COA4,
ALDH1L1, ZNF428, NEURL1B, DCTN2, CLNS1A, IDH3B, PIDD1, P3H4, TIMM17B, NUDT15, TCEAL8, ALOX5, AOPEP, MED22, TLNRD1, PLAC8, SPATS2, SLC39A1, SF3B3, RNASEH1, ARHGEF17, TRIP13, CTSL, HJURP, NUMA1,
MANBAL, PRR11, KLC4, MZT2A, DNAJB12, NNT, USP25, LEPROT, ANO2, HNRNPU, NPC2, CNPY4, TAFA5, JADE2, RFLNB, DNMT1, MMP14, SCHIP1, CTF1, ZYX, GAREM2, TNIP1, ACTR1A, TRPC4AP, CDKN1B,
ITGA3, MEX3A, HUWE1, CXXC5, RHOA, PTPMT1, BMP5, CERCAM, LSM5, TMEM250, PKMYT1, DERA, DARS2, GTF2IRD2B, CRMP1, TRIP10, STRN4, SNRPN, SERF1A, PLXNB2, RHBDD3, BOK, ARPIN-AP3S2, LARP1, APH1A,
OXCT1, DMAC2L, ARFGAP2, SORBS3, COPZ1, SNRPA, HOXC11, L3MBTL2, PRKAR1B, TMBIM1, DUSP3, MSN, KIF18B, HSPB8, SH3BGRL3, GINS2, BMPR2, TNIP2, LYRM4, IMPDH1, MRPL30, FBN2, FUBP1, MYDGF, PER3,
CENPN, MAP4, ADAM19, SSH3, MRPS11, NCAPH2, PIAS3, FAM168B, ARL8A, CCNY, ERFE, DKC1, ATRAID, ST20-MTHFS, SCCPDH, SGCB, ADCY8, TRIM28, VCP, DERL2, USP22, ATP5MC1, RBMS3, TCEAL4, SLC35E2B,
KDELR1, MED6, TP53I3, COPRS, PAPSS2, ACOD1, DYNLL1, CCT7, BCAR1, ARPC4-TTLL3, RAPGEF1, FRMD5, SERPING1, HEXA, SALL2, PALM, SLC5A6, PTGFRN, UBE2R2, RCC1, TMEM45A, SDC3, RNF135, FXN, RAB33B,
NTAN1, LRP3, SPINDOC, DENND1A, SETD7, ASPH, TNPO1, WNT5A, TSC22D3, XBP1, ESPL1, MTHFD2L, RRP36, NSD1, MMAB, CTBP1, AGAP3, IKBKE, DMAC1, ARHGEF1, NASP, TACR1, CCT5, SEPTIN9, OSBPL10,
WNT5B, PCBP2, CLSPN, PFN2, ANAPC15, PBK, ATIC, RHOBTB1, SFMBT1, PPP4R3A, RBFA, C1QTNF2, CCNG1, MAGOHB, SYCE1L, SNRPB, DAB2, GXYLT2, VRK2, ARL2, MDFI, MCMBP, CDH13, UCK2, RXYLT1,
USP24, FLOT2, BAG2, NME6, TXN2, DAXX, SPACA6, VGLL4, PRDM11, STARD3NL, TNPO2, ZNF749, CHD1L, CUL4B, LINC02762, MAGEA11, ZNF358, NR2F6, MAN2A1, EHD2, MSL1, PKP4, ZDHHC2, VPS4A, ST6GALNAC5,
SERTAD4, SAMD1, POLR2M, CNN2, TMEM222, SCAF1, TNNI3, VEGFB, S100A3, MYL9, RPL22L1, PAICS, TOE1, RAI14, LIMCH1, ATP5PB, KIF23, PHF5A, SRP9, PARD3, ALDH16A1, PXDN, RBMS2, TPD52L1, AOX1,
SREBF2, EIF2B5, ATP5MF, RRM1, AVEN, SLC39A13, PIGU, LIMS1, PRPF8, PPIL1, HSPD1, TOR1A, DPEP3, AEBP1, SKA1, PSMC3, FBLIM1, PYM1, KCNK1, GLI3, VPS28, PCBP4, PPIE, EBI3, RTL8B,
HSPBP1, SDCBP, CHAMP1, SEM1, PRPF19, ELOVL6, SRSF4, ENC1, NPRL3, ZFHX3, MDFIC, U2AF2, CYB5A, PNISR, MUC1, CENPO, EXOSC5, ALPK2, RAD23B, PHB2, HOXC6, MRPL50, TRIR, LOX, UXT,
CRTC3, MED10, ABHD4, ERAL1, MESD, GLS2, TMEM123, ABCF2, TMPO, TGFB2, CDC16, PGAM4, SMAD3, NCAPD2, RNF217, NCAPD3, MOB3B, CASP6, CTSZ, LRP10, GLI2, PRR5L, CUL1, MANEAL, MAP3K20,
CD99, SRSF9, NAT14, C8orf82, TOPBP1, IKBIP, NMU, SYNCRIP, SHISA4, ENTPD6, SH3KBP1, ENOSF1, CARM1, POLR1B, NCK2, TCF7L1, CTXN1, BCL2L1, ASXL1, PIMREG, RCOR3, CKAP5, CAMK2N1, PGAM5, TRIO,
GJD3, CYTL1, ZBED1, SFXN5, HUNK, TARBP2, SEPTIN8, EIF2AK4, PTRHD1, CKAP2L, CBX3, HYLS1, GPRASP2, NUDT19, POTEF, KIRREL1, JADE1, ELF4, CAPRIN1, AFG3L2, VBP1, CCNB1, SCX, ALPL, PIGBOS1,
AP1S1, CLOCK, PSMB6, TCF12, RCCD1, LDOC1, EEF1A1, ADGRE5, CENPH, FGF1, ITGAV, EIF2S2, STMP1, DUSP16, MRPS34, FAM20C, DDX6, AP1G2, PDPN, MAGEA6, ORAI2, SMDT1, FBXO9, EDARADD, CMSS1,
PRDX3, GMPR2, DESI2, ZNF609, EPB41L3, PDLIM7, WDR5, CACNB3, AHSA1, SLC25A26, FKBP3, KIAA1671, FBXO7, RTL8A, OSBPL5, ARHGAP1, POMZP3, DUSP22, RTL8C, ERLIN1, HTR1D, SELENON, MRPL20, PRR7, LRRN2,
SLC25A13, EIF2D, HSPE1, ARPC1A, SYNJ2BP, GNPAT, KLHDC3, MICAL2, GP6, SACK1H, MGST1, DGUOK, INPP5D, STRA6, COMTD1, ACTL6A, AKR1B1, ID3, TMEM230, CLTA, AGO2, UBE2Q2, DIPK1B, ZBED11, NBAS,
C8orf33, G3BP2, CLMB, DRC11, TLR4, GCN1, POGK, PPIC, ARMC6, CIZ1, CSTF2, GTPBP6, FMNL1, NREP, WLS, PRAME, SCLT1, PPIH, CANX, RAMP2, RSPO4, APBB1, COPZ2, SYNJ2BP-COX16, CDK1,
TAF6, CAMK2D, ZPR1, PLS3, RIN2, DCP1B, MAGEC1, FIGN, POLE4, CCDC137, SSC4D, WBP11, IRF2BP2, RBM23, NUDT8, KTN1, FUS, SYNGR3, SSR2, PDCD7, KIF22, TLK2, ARPC2, TAF9B, TRMU,
MSRB3, ABHD14B, DDR1, ICMT, FPGS, TREX1, CAPN15, BCL2L13, NANOS3, UQCR10, HMGN4, RASL10B, LSM14A, MED28, ZNHIT3, DCPS, INO80, UGP2, ASRGL1, PFAS, MAGEA4, SAC3D1, MTFP1, SRP14, PRKAR1A,
TMA7, SDF4, EMB, PTPN14, FAM114A1, URI1, ECH1, AP3B1, MYO1E, RFXANK, METTL22, RAB14, CD276, VAMP5, ATAD2, NENF, TTC39C, IL7R, SUMF2, SFXN1, DENR, C19orf33, WDR1, FKBP10, PRKRA,
ZNF185, ACBD6, SLC2A1, CHMP4B, TPM2, MAP3K7CL, SGSM2, ISCU, DDTL, AKT1, TMX2, LRSAM1, ESYT1, POLR1A, THAP12, BORA, MPRIP, TAF9, NOB1, NIPSNAP2, CENPV, KAT7, LETM1, GLO1, CDC42BPA,
PCNX4, MSH6, AFAP1L1, RPL39L, EFNB3, CDK16, TROAP, ALYREF, GMFB, COMMD9, ITGBL1, CIRBP, DEGS1, SSH2, TUBA3C, EZHIP, POLDIP3, AP3M1, GPR87, MCAM, CFAP58, PRNP, ADA, PABPC1, AZIN1,
SFXN3, RPS6KA4, HCFC1R1, RABEPK, EI24, CDV3, SHKBP1, TMEM101, GDNF, PMEPA1, DDX56, ETF1, CASC3, DMKN, NDC80, TTYH3, TRIAP1, P4HA2, RPUSD4, SYNGR1, E2F4, PDCD2, PRCC, GSG1, PTOV1,
NFIX, MGME1, SAV1, PUS1, ATPAF1, PCNP, ZFP91, DPM2, RACGAP1, EIF5AL1, COA3, G6PC3, INTS14, ALG8, APEX2, RAB27A, MAP3K6, JDP2, FUZ, PDCD5, KIF11, MLLT11, ANKRD44, RBM5, HMGB3,
DNAJC7, TMEM147, LPP, COMMD1, ANO6, HR, UBQLN2, DCBLD2, DCTPP1, TSR3, CDH2, ZNF33B, YLPM1, MSLN, ASPM, IPO9, GALNT2, TPGS1, ADGRG1, FASN, WWC2, IGFBP7, TGFBR2, ATL3, PTPRF,
EBPL, CASK, NCKAP1, RPRD2, IPO11, ZNF655, PDGFA, FOXN3, SEL1L3, ALDH18A1, SLC25A24, FBXO17, TMEM214, ITM2C, WDR6, MYOF, SPTB, COX20, ATAD5, SMIM7, PARP12, HAPLN3, MYD88, GSTO2, UBXN6,
TMEM126A, LBX2, HLA-C, MLST8, GAR1, CPSF2, ALPP, WDR45B, TIMELESS, TBC1D22A, POMT1, TNS1, PLEKHO1, RIN3, CPNE1, CENPI, DYNLRB1, SLC35A4, MRPL14, E2F1, CALR, HSPH1, MORF4L2, CDC42EP1, HEBP1,
NHP2, ACP2, GLYCTK, PDE10A, CISD2, HEBP2, RBMXL1, RABL3, AAR2, NTPCR, MRC2, UBE2E2, DUS2, DEDD, HTATIP2, SF3A3, SET, VPS45, ZNF827, MAGEA1, PPP1CA, SH3GL1, ILDR2, LRRC42, CDC42EP3,
PRICKLE2, UHMK1, TBKBP1, USP1, SLC6A9, TMEM94, CBY1, ZNF260, CENPL, PPT2, MRPS21, COQ4, PTPRG, NR2C2, PLCXD1, HDLBP, CASP4, MUC12, CCT6A, LRRC37B, SOX9, TIA1, MBOAT2, RIPOR1, HDHD5,
MORN4, GTF2H1, LCTL, SRD5A1, MUS81, MRPS25, LSM1, CLPP, CTDSP2, SNAPC5, UBE2V1, PHF10, CNBP, PLCB2, PSMD10, LRR1, LAMC2, TMEM18, NACC1, XPC, SARS2, SDHAF2, PSME3, P4HTM, WWP2,
LAMTOR5, ECI1, SIPA1L1, MZT2B, CLIP4, EHMT1, MAGED4, ORMDL1, TMSB15C, GPX7, PSMG2, GLRX, SPC24, ABCC3, AKIRIN2, LAMTOR1, ABHD12, PDE4A, F12, DENND5A, QKI, HOXB7, WTIP, TRAPPC10, MED30,
ERI3, ZNF395, PHTF1, PHF23, PSMD14, WDR77, HNRNPR, DERL1, PDLIM4, DOLPP1, EFEMP2, EGFLAM, POLR3E, HMMR, FCF1, SMIM19, RBM4, HHAT, PARP6, DTX3L, UNK, C5orf24, GTSE1, CORO1C, FADD,
TRAF7, CAPZB, LSM14B, PRKDC, PARP2, CPSF4, SLC29A1, CTBP2, NUP43, SYTL3, PSPC1, ALOX5AP, KHNYN, SENP1, PIGW, CEP78, C1orf174, HNRNPA1, EDN1, RNPS1, COG5, TRIM56, XXYLT1, DMAC2, ARPC5,
STAC, KIFC1, TSPAN14, TSPAN6, CENPU, ANKRD2, SMAP1, NIF3L1, EIF4B, TWF2, SLC43A3, MSMO1, PIF1, TMSB15B, MYCBP2, CA12, MAP4K4, CLIC1, LZIC, DCBLD1, C8orf58, PRIMPOL, MEA1, MTG1, TK2,
PRKACB, BLOC1S6, IPO5, ZDHHC12, ATRX, NPM3, NMT1, ERO1A, CHURC1-FNTB, PTPRJ, GUCD1, TRIM6-TRIM34, DBNL, DSCC1, MBNL1, PDE1C, EIF2S3, PKN3, BCL11A, PA2G4, RETREG2, RCHY1, HP1BP3, NUBP2, ASF1B,
WDR33, ANP32E, CKLF, THOC5, ACAA2, NUP133, SGPL1, CCT4, GLIPR2, TMCO1, SH3BGRL, SRSF7, PTPRM, MRAS, LRIG1, RNASEH2B, NFIB, TMEM238, HDAC2, CRIP2, SCD5, NKX3-2, TRIM22, ITGB3BP, SRP72,
TRIB3, FKBP1A, CCDC167, PPME1, SH3BP5, WDR4, GPNMB, NUF2, EPB41L1, BUB3, BAIAP2L1, TRA2B, TTLL4, MGAT5B, RPN2, LRMDA, RUVBL1, SEMA4C, ZMYM3, LRTOMT, TADA3, PFKM, PLAGL1, PATL1, DIAPH3,
LYN, PEX2, ARPC3, PLXNB1, BNC2, SCMH1, EPC2, GNPTAB, RARRES2, PRMT6, SP100, MTMR2, ADH5, RFTN1, EXOC5, GNPDA1, ATP5MC2, TMEM255A, ANXA4, ATP1A4, GALNS, MYO19, CCNQ, RPE, PLPP3,
YY1, RAD51, GRHPR, C8orf88, APOL1, RXRA, TMEM65, DCAF15, GPATCH4, G3BP1, SYT17, SPIN3, TGFBRAP1, DOCK2, RPL30, RAD51D, DDOST, PSMA1, ZMIZ1, MRPS2, SMARCC2, CDKN3, TMUB2, MTFR2, HNRNPDL,
PODNL1, MAD2L1, FAM20B, ARFGEF1, DPAGT1, SATB2, FGF21, FANCG, EPB41L2, EXO1, NDN, ZBED3, DEPDC1B, TENM2, AGA, HOXD11, PPP4R1, THOP1, COL4A1, CAMTA1, SS18, NDUFS6, SNRNP40, APOLD1, NCAPG,
PPIF, PLPP2, EXOSC6, ANAPC1, COA6, SLTM, SPC25, TOMM40, DCHS2, RAVER2, HSPB2, MRPL33, CCDC3, ZHX2, GATD1, RBM8A, UNC119B, CDCA7, SETMAR, SETD9, FES, FGD1, DYM, TUB, HGSNAT,
SSR3, NDUFB2, TNNC1, SIK3, TMEM164, UBFD1, RIMKLB, RTKN, DPF2, C12orf75, COPG1, TM4SF1, RYR1, TTC17, ARHGAP11A, TRRAP, SEMA3E, ELFN2, SMARCA5, FAM110C, PIEZO1, SENP3, VMA22, PLCG1, THRA,
HNRNPF, ADCY6, SLC4A2, CLCC1, CNRIP1, RAB31, CBX2, NSUN4, CFL2, KAT8, NME3, THOC6, MRGBP, COL5A1, DGKH, KRT33B, C1QTNF6, UHRF2, MMP23B, SLC6A16, PACS1, IQGAP3, CFLAR, CYBRD1, LCN2,
CES2, VAC14, MVB12B, AACS, DRAM1, CYS1, NIN, HOXB5, ESD, LBR, KHDRBS3, ZW10, INCENP, SMC1A, ASIC1, LHPP, SPECC1L, ARMCX2, WNT10A, TMEM68, REPS1, PAIP1, PCCB, ZC3H11A, NFKBID,
GPN1, RGS19, LRIG3, ECPAS, TSLIG3B, FYCO1, AKT3, RPS6KA3, IQCC, TEAD1, NPEPL1, ABCE1, PLD5, RNF213, EXOC4, ISY1-RAB43, POLDIP2, CD70, MAP4K2, MCCC2, YJU2, SIN3A, SLC1A3, NR3C1, HDHD2,
DERPC, RAB4A, FUNDC2, CDIP1, SLC44A1, SHOC1, FUNDC1, ANKIB1, PYGL, INO80E, PKIG, BDH2, TRABD2B, VANGL1, ZNF189, CDC27, NAE1, CCDC97, RPRD1B, HNRNPM, PLEKHM2, HPS4, ADORA1, AJUBA, E2F7,
DUSP28, WEE1, HMX2, EMG1, PHLDB2, HACD3, UNKL, ARFGEF2, STAB1, TIMM9, CRABP2, EXOSC8, ABCB8, SOAT2, ATG10, AGTRAP, HOXA7, PSTPIP2, LIMS2, EXO5, RBM12, CSNK1D, TOR2A, TONSL, MRRF,
ADGRB2, MRPL37, SPAG7, TJP1, EMC10, TRA2A, TSPAN17, ZDHHC20, SENP6, TRMT6, ZNF608, KAT5, VPS36, PKN2, LDLRAD4, DPY19L1, GALE, ZC3H14, PSMD9, PLOD3, DSN1, SLPI, AK3, TIMM23, TM7SF3,
ARTN, LOC102724560, DENND5B, DPH5, GAS2L1, SEC22C, HSH2D, NOL9, NACA, TAOK1, TMEM223, WFDC3, ARHGAP5, ARSI, PRCP, PLAU, BOD1L1, CCDC43, BLOC1S5, HLA-B, IAH1, GORASP1, GART, EPHB2, PFDN4,
PLK4, OGG1, SLC16A2, CS, SMIM3, TMEM37, ZNF32, EXOSC7, TGM1, RBM28, QTRT1, PYURF, ARHGAP31, PARP1, OTUB1, PATZ1, ARF1, FCGRT, THUMPD2, CDC25B, ERCC6L, ATF6, SLC25A3, ARID5B, SAP30,
BLOC1S2, TACO1, ZNF404, NR2C2AP, TOMM5, USP11, TIMM22, LSP1, ANKRD40, RNF144A, CSTF2T, PCSK7, CDC25C, TCEAL6, DIS3L, MLLT10, CAMK4, ZNF512B, GASK1B, RB1, TMEM271, SCRN2, DNAJA1, LHFPL2, SLC25A51,
INTS10, MSL3, ANXA6, INKA2, RPP25L, MRPL34, IVNS1ABP, NDC1, MAPKAPK2, DNAAF5, OLA1, CLCF1, DDX1, CHEK1, TOP2B, ST13, SH3GLB1, ZNF384, RHOC, INHBE, NECAB3, WDFY1, SP2, AGPAT5, C6orf15,
ZNF771, FANCA, TIMM44, NDUFC1, BRD3OS, STRADB, PCDHB5, CREBL2, CDK5RAP2, TP73, IL31RA, NT5C, IDH1, ARHGAP23, LRRC57, RAD51AP1, KCNC4, SYNC, USP39, ZBTB24, NR2F2, DRC8, MB21D2, PPP6R2, FBXW4,
RMI2, RPS19BP1, PSMC4, ZNF469, CCNE1, SYTL2, LZTS3, MVK, NAA35, ITPKB, HMGA2, LAGE3, SMPD4, TCF7L2, FBXO2, RUFY1, ZNF649, OIP5, PHC1, TAPBPL, GKAP1, TTC31, ADORA2B, UPF2, DPP3,
CDK11B, IL10RB, XPOT, SAMD11, SNX24, HOXA10, TMUB1, CSNK2B, ABHD8, DYNLT1, AIDA, ZNF346, TMEM39B, UBE2K, CALM3, MLLT6, TMEM126B, MRPS15, TRAF3IP2, TMEM9, UQCC1, NUCB1, TMPRSS3, SLC9D1, FARP1,
SRSF8, ARID1B, ANGPTL2, PHF2, GALNT15, ARMCX6, SERBP1, ARFGAP3, RAD21, CDR2, SMC4, HACL2, BIN1, HNRNPH3, SRRM1, RANGRF, HAUS8, ENG, FUOM, AIMP1, JPH3, RNF187, RPH3AL, NRM, B3GLCT,
ARPP19, MEIS3, ZKSCAN2, DCHS1, DOCK7, PSMD7, ADGRL2, SNX4, CASD1, FGF11, DTNA, URGCP, MOCS1, ELP2, KRT10, PPIL3, ZNF747, SLC25A38, PLCE1, METTL1, HOXA11, U2SURP, SMARCA4, FLOT1, RSRC1,
CCBE1, FURIN, BLACAT1, SNCG, PLPBP, COTL1, JAZF1, CARD16, ARL6IP5, LRRC75B, SPTBN2, PARP4, PPID, JMJD8, NYNRIN, C1QBP, R3HCC1L, FAXC, ENO3, LRRFIP2, OSGEP, ZFR, ARHGAP10, DXO, SMC5,
CTCF, FAABTP, ACO2, RILPL1, LYPLA2, TGM2, CDH4, CNTNAP1, CDC25A, CSTB, RARG, JRK, KLHL5, GPX1, ATPAF2, HSD17B11, LANCL1, HMGN3, BRD3, NELFE, TFAM, SC5D, CEBPG, PCK2, GLI1,
PITPNM2, LMO1, ITPR3, EXOSC10, ARGLU1, CSTF3, COPS9, SFXN4, LAMTOR4, ZNF362, SMARCAD1, ACTR2, CACNA2D1, PKNOX1, ZFYVE19, MEX3D, XYLB, CCDC86, HIPK3, CCDC62, SH3D19, PAQR3, NXT1, RBM15B, SUSD1,
AP1M1, SF3B4, CTDSP1, NOP10, CMAS, HPS1, TMEM268, RRM2B, SV2A, RAVER1, NEK10, CTNND1, IFNAR1, GTF2E1, TMED3, LY6E, PRAF2, TRAM1, ERLEC1, C11orf58, ATXN1, PHF6, ZNF532, ZFAND2B, DDX41,
INPP5E, TMX1, PPT1, ATP5F1E, RNF141, HINT3, SARDH, SRSF1, EIF2A, MED13, PCDHGA1, ACO1, TTYH1, TEDC1, ZMYND11, ZMYND8, NOL10, TBCD, EFHD2, MATR3, NRG1, PES1, GXYLT1, INO80C, C20orf96,
HSP90B1, PAGE2B, GNG12, WDR76, HTRA3, NPFFR2, RPSA, PPP2R5C, SIX5, RAB2A, C17orf75, SCAMP1, TNFRSF14, MAGEA12, RPL21, GNS, DHDDS, MAT2B, RAD18, PRKD1, MAP7D1, MRPS14, DYNC1I2, NANP, C15orf40,
PLEKHA8, PEMT, APH1B, LAMP1, NLRC5, FRAS1, RAP2B, MRPL48, POLE, IRF2BPL, MAPK7, CAMK1D, GNB5, MTMR11, FASTKD2, FTO, CREBBP, PRKAA1, PTDSS1, FANCC, TENM3, SNCA, KANK1, EIF4G1, PACRGL,
DLST, ZNRF1, TWIST2, RANBP17, F8, NPDC1, ARHGAP21, SNX6, PHYHD1, CEP152, PPFIBP1, JADE3, ZNF518A, TEX261, SLC71A2, PPIA, IKBKG, EIF3B, FAR1, DPH3, DZIP1, COPA, MYO3A, ZFAND3, TADA1,
RPL7L1, COPS6, SRSF5, ZBTB8A, PTTG1, SLC12A8, PEX19, BCAS2, SLC35G1, TMEM254, TMEM131L, PCIF1, CYREN, EIF3J, DHRSX, SUPT20H, KIF1C, CCL2, NDUFS5, CUTA, CFAP97, EPDR1, CLPX, NAP1L4, CCL26,
RNF130, SLC22A5, CERS4, MARCO, VAMP7, ZCCHC10, PM20D2, RTF2, NAF1, SUGP2, GABRA3, ZNF652, NDUFAB1, LRRC4C, COL13A1, FNBP1L, CBFB, UBXN2A, MRPL24, SMARCA2, RANGAP1, POLR3B, ILK, ANKRD52, DGKZ,
HACD1, LRRC4B, THBS1, RAC2, NRP1, CANT1, SYT8, PANK4, ATP2C1, HIF1A, TRIM69, CREBZF, ARHGEF25, MAP3K12, SGO1, KIF2A, KCNK6, CDCA2, SVBP, C1orf21, RNF169, HBP1, RFX5, TBK1, HOXC4,
FIZ1, PRR16, LAMB1, PRPF40B, RAB30, KLHL42, SMYD5, ORAI3, MPHOSPH6, ADGRA3, NCDN, MRPS26, CDH24, MZF1, ZFYVE16, TAPT1, STT3B, LPCAT4, TRAF3, TFE3, FASTK, PLAC9, ABCB9
